LJP005 HS578T 3H-dasatinib-10
Homo sapiens, Enrichr library LINCS L1000 Chem Pert

Set type: genes differentially expressed after treatment with a drug or compound
Resource: https://clue.io/

Up-regulated or higher (34):
GPM6B, VEGFA, ASNS, PSAT1, TMT1A, OBSL1, CHAC1, DDIT4, INTS3, TSC22D3, PLPP3, HERPUD1, HP, ZIC1, HPGD, MLPH, MEIS1, ITM2C, SEPTIN10, BEX3, TPBG, GOT1, CCNB1IP1, TBL1X, JUN,
FABP7, PTN, TFAP2A, XYLT1, CLDN10, NFIL3, YBX3, NDRG2, RARRES1

Down-regulated or lower (51):
- GADD45B (growth arrest and DNA damage inducible beta)
- PCCB (propionyl-CoA carboxylase subunit beta)
- LSM5 (LSM5 homolog, U6 small nuclear RNA and mRNA degradation associated)
- CCL2 (C-C motif chemokine ligand 2)
- GPRC5A (G protein-coupled receptor class C group 5 member A)
- EDN1 (endothelin 1)
- NFKBIA (NFKB inhibitor alpha)
- S100A10 (S100 calcium binding protein A10)
- EMP1 (epithelial membrane protein 1)
- ATF5 (activating transcription factor 5)
- LYZ (lysozyme)
- RGS4 (regulator of G protein signaling 4)
- CEMIP2 (cell migration inducing hyaluronidase 2)
- IER3 (immediate early response 3)
- MALL (mal, T cell differentiation protein like)
- BAMBI (BMP and activin membrane bound inhibitor)
- CDC25A (cell division cycle 25A)
- SPRR3 (small proline rich protein 3)
- SEMA3C (semaphorin 3C)
- INHBA (inhibin subunit beta A)
- SERPINA1 (serpin family A member 1)
- SCUBE2 (signal peptide, CUB domain and EGF like domain containing 2)
- CDK5R1 (cyclin dependent kinase 5 regulatory subunit 1)
- SMCO4 (single-pass membrane protein with coiled-coil domains 4)
- VCAN (versican)
- MAFF (MAF bZIP transcription factor F)
- GREM1 (gremlin 1, DAN family BMP antagonist)
- CCND1 (cyclin D1)
- CYCS (cytochrome c, somatic)
- MAGEA12 (MAGE family member A12)
- SERPINE1 (serpin family E member 1)
- LEF1 (lymphoid enhancer binding factor 1)
- GCH1 (GTP cyclohydrolase 1)
- COL10A1 (collagen type X alpha 1 chain)
- MAGEA3 (MAGE family member A3)
- CD9 (CD9 molecule)
- FYB1 (FYN binding protein 1)
- IL7R (interleukin 7 receptor)
- CCN1 (cellular communication network factor 1)
- ODC1 (ornithine decarboxylase 1)
- HMGA2 (high mobility group AT-hook 2)
- MMP3 (matrix metallopeptidase 3)
- GLIPR1 (GLI pathogenesis related 1)
- CD24 (CD24 molecule)
- HLA-DPA1 (major histocompatibility complex, class II, DP alpha 1)
- MAGEA6 (MAGE family member A6)
- TLR4 (toll like receptor 4)
- SFRP4 (secreted frizzled related protein 4)
- KRT13 (keratin 13)
- NCF2 (neutrophil cytosolic factor 2)
- FILIP1L (filamin A interacting protein 1 like)
